Organism: Homo sapiens
Source: Harmonizome dataset Tahoe Therapeutics Tahoe 100M Perturbation Atlas
Set type: drug perturbation
Association: gene-drug perturbation associations by differential expression of gene following drug perturbation
Measurement: gene expression by RNA-seq

Increased expression (100):
- COL6A3 (collagen type VI alpha 3 chain)
- PLOD2 (procollagen-lysine,2-oxoglutarate 5-dioxygenase 2)
- NALF1 (NALCN channel auxiliary factor 1)
- ITGA2 (integrin subunit alpha 2)
- EXT1 (exostosin glycosyltransferase 1)
- ASPH (aspartate beta-hydroxylase)
- FNDC3B (fibronectin type III domain containing 3B)
- KYNU (kynureninase)
- HSP90AB1 (heat shock protein 90 alpha family class B member 1)
- AHNAK (AHNAK nucleoprotein)
- DST (dystonin)
- PDE4D (phosphodiesterase 4D)
- ZSWIM6 (zinc finger SWIM-type containing 6)
- AKAP12 (A-kinase anchoring protein 12)
- CALD1 (caldesmon 1)
- MACF1 (microtubule actin crosslinking factor 1)
- BBS9 (Bardet-Biedl syndrome 9)
- GBE1 (1,4-alpha-glucan branching enzyme 1)
- NAV1 (neuron navigator 1)
- HDAC9 (histone deacetylase 9)
- EIF4G2 (eukaryotic translation initiation factor 4 gamma 2)
- ANO6 (anoctamin 6)
- SEMA5A (semaphorin 5A)
- SLC7A11 (solute carrier family 7 member 11)
- IL6ST (interleukin 6 cytokine family signal transducer)
- ZBTB20 (zinc finger and BTB domain containing 20)
- STC1 (stanniocalcin 1)
- MBD5 (methyl-CpG binding domain protein 5)
- SIPA1L1 (signal induced proliferation associated 1 like 1)
- LAMB1 (laminin subunit beta 1)
- TRIO (trio Rho guanine nucleotide exchange factor)
- UBC (ubiquitin C)
- ITGB3BP (integrin subunit beta 3 binding protein)
- OSMR (oncostatin M receptor)
- SEC24D (SEC24 homolog D, COPII component)
- VEGFC (vascular endothelial growth factor C)
- IMMP2L (inner mitochondrial membrane peptidase subunit 2)
- MYLK (myosin light chain kinase)
- MYCBP2 (MYC binding protein 2)
- ANKRD11 (ankyrin repeat domain 11)
- AP3B1 (adaptor related protein complex 3 subunit beta 1)
- SDC4 (syndecan 4)
- CDK13 (cyclin dependent kinase 13)
- OR51B5 (olfactory receptor family 51 subfamily B member 5)
- CDK6 (cyclin dependent kinase 6)
- SMAD3 (SMAD family member 3)
- LPP (LIM domain containing preferred translocation partner in lipoma)
- PTK2 (protein tyrosine kinase 2)
- STK17A (serine/threonine kinase 17a)
- ARHGAP24 (Rho GTPase activating protein 24)
- PTGS2 (prostaglandin-endoperoxide synthase 2)
- CANX (calnexin)
- IGFBP5 (insulin like growth factor binding protein 5)
- CACNA2D1 (calcium voltage-gated channel auxiliary subunit alpha2delta 1)
- PRELID2 (PRELI domain containing 2)
- VPS13B (vacuolar protein sorting 13 homolog B)
- UMAD1 (UBAP1-MVB12-associated (UMA) domain containing 1)
- PTCHD4 (patched domain containing 4)
- SETBP1 (SET binding protein 1)
- MCTP2 (multiple C2 and transmembrane domain containing 2)
- DOCK5 (dedicator of cytokinesis 5)
- TAS2R14 (taste 2 receptor member 14)
- TRIP12 (thyroid hormone receptor interactor 12)
- PHF3 (PHD finger protein 3)
- VCL (vinculin)
- TEAD1 (TEA domain transcription factor 1)
- FAM114A1 (family with sequence similarity 114 member A1)
- ATXN1 (ataxin 1)
- NF1 (neurofibromin 1)
- BNIP3L (BCL2 interacting protein 3 like)
- NR3C1 (nuclear receptor subfamily 3 group C member 1)
- COL12A1 (collagen type XII alpha 1 chain)
- FNIP1 (folliculin interacting protein 1)
- FBXL17 (F-box and leucine rich repeat protein 17)
- IGF2BP3 (insulin like growth factor 2 mRNA binding protein 3)
- CDH12 (cadherin 12)
- SBF2 (SET binding factor 2)
- EHBP1 (EH domain binding protein 1)
- NPM1 (nucleophosmin 1)
- FSTL1 (follistatin like 1)
- TENM3 (teneurin transmembrane protein 3)
- NAV3 (neuron navigator 3)
- PPFIBP1 (PPFIB scaffold protein 1)
- ZEB1 (zinc finger E-box binding homeobox 1)
- DCBLD2 (discoidin, CUB and LCCL domain containing 2)
- CALN1 (calneuron 1)
- ARB2A (ARB2 cotranscriptional regulator A)
- PTPRG (protein tyrosine phosphatase receptor type G)
- ASCC3 (activating signal cointegrator 1 complex subunit 3)
- GLS2 (glutaminase 2)
- KCTD16 (potassium channel tetramerization domain containing 16)
- TCF12 (transcription factor 12)
- MYSM1 (Myb like, SWIRM and MPN domains 1)
- HERC4 (HECT and RLD domain containing E3 ubiquitin protein ligase 4)
- HYCC1 (hyccin PI4KA lipid kinase complex subunit 1)
- DOCK1 (dedicator of cytokinesis 1)
- RPL4 (ribosomal protein L4)
- FAM219A (family with sequence similarity 219 member A)
- TPM3 (tropomyosin 3)
- ABL2 (ABL proto-oncogene 2, non-receptor tyrosine kinase)

Decreased expression (100):
- GAPDH (glyceraldehyde-3-phosphate dehydrogenase)
- TMSB10 (thymosin beta 10)
- FTL (ferritin light chain)
- VIM (vimentin)
- IGFBP3 (insulin like growth factor binding protein 3)
- RPL37A (ribosomal protein L37a)
- MT2A (metallothionein 2A)
- HLA-B (major histocompatibility complex, class I, B)
- RPL35A (ribosomal protein L35a)
- B2M (beta-2-microglobulin)
- PTMA (prothymosin alpha)
- RPS6 (ribosomal protein S6)
- TPT1 (tumor protein, translationally-controlled 1)
- RPS8 (ribosomal protein S8)
- RPLP1 (ribosomal protein lateral stalk subunit P1)
- HSP90B1 (heat shock protein 90 beta family member 1)
- NDRG1 (N-myc downstream regulated 1)
- RPLP2 (ribosomal protein lateral stalk subunit P2)
- RPL31 (ribosomal protein L31)
- RPL23 (ribosomal protein L23)
- RPS13 (ribosomal protein S13)
- WSB1 (WD repeat and SOCS box containing 1)
- RPL28 (ribosomal protein L28)
- ENO2 (enolase 2)
- TPM4 (tropomyosin 4)
- RPS19 (ribosomal protein S19)
- PKM (pyruvate kinase M1/2)
- CALR (calreticulin)
- RPL9 (ribosomal protein L9)
- RPS12 (ribosomal protein S12)
- EIF1 (eukaryotic translation initiation factor 1)
- RPS23 (ribosomal protein S23)
- IGF2 (insulin like growth factor 2)
- HLA-A (major histocompatibility complex, class I, A)
- HILPDA (hypoxia inducible lipid droplet associated)
- FN1 (fibronectin 1)
- RPS25 (ribosomal protein S25)
- ACTG1 (actin gamma 1)
- RPS11 (ribosomal protein S11)
- P4HB (prolyl 4-hydroxylase subunit beta)
- RPS3 (ribosomal protein S3)
- GRB10 (growth factor receptor bound protein 10)
- HMGA1 (high mobility group AT-hook 1)
- RPS14 (ribosomal protein S14)
- RPS29 (ribosomal protein S29)
- SPARC (secreted protein acidic and cysteine rich)
- RPL12 (ribosomal protein L12)
- NUCKS1 (nuclear casein kinase and cyclin dependent kinase substrate 1)
- RPL19 (ribosomal protein L19)
- RPS27 (ribosomal protein S27)
- POTEF (POTE ankyrin domain family member F)
- S100A6 (S100 calcium binding protein A6)
- RPL34 (ribosomal protein L34)
- RPL11 (ribosomal protein L11)
- RPS20 (ribosomal protein S20)
- RACK1 (receptor for activated C kinase 1)
- CHCHD2 (coiled-coil-helix-coiled-coil-helix domain containing 2)
- RPL27A (ribosomal protein L27a)
- CXCL8 (C-X-C motif chemokine ligand 8)
- LRRFIP1 (LRR binding FLII interacting protein 1)
- RPS17 (ribosomal protein S17)
- PDIA3 (protein disulfide isomerase family A member 3)
- RPS27A (ribosomal protein S27a)
- RPL37 (ribosomal protein L37)
- S100A9 (S100 calcium binding protein A9)
- ADM (adrenomedullin)
- ISG15 (ISG15 ubiquitin like modifier)
- RPL36 (ribosomal protein L36)
- KPNB1 (karyopherin subunit beta 1)
- TPI1 (triosephosphate isomerase 1)
- RPS16 (ribosomal protein S16)
- FTH1 (ferritin heavy chain 1)
- RPL17-C18orf32 (RPL17-C18orf32 readthrough)
- GNAS (GNAS complex locus)
- RPS21 (ribosomal protein S21)
- HNRNPH1 (heterogeneous nuclear ribonucleoprotein H1)
- RPS24 (ribosomal protein S24)
- S100A10 (S100 calcium binding protein A10)
- PABPC1 (poly(A) binding protein cytoplasmic 1)
- TGFBI (transforming growth factor beta induced)
- TOMM7 (translocase of outer mitochondrial membrane 7)
- GFPT1 (glutamine--fructose-6-phosphate transaminase 1)
- TIMP1 (TIMP metallopeptidase inhibitor 1)
- RPL36A (ribosomal protein L36a)
- RPL26 (ribosomal protein L26)
- IFIT3 (interferon induced protein with tetratricopeptide repeats 3)
- RPL13A (ribosomal protein L13a)
- WARS1 (tryptophanyl-tRNA synthetase 1)
- FOSL1 (FOS like 1, AP-1 transcription factor subunit)
- RPS15 (ribosomal protein S15)
- RPS10 (ribosomal protein S10)
- SEPTIN9 (septin 9)
- HIP1 (huntingtin interacting protein 1)
- HLA-C (major histocompatibility complex, class I, C)
- HSPA5 (heat shock protein family A (Hsp70) member 5)
- LOC112694756 (uncharaterized LOC112694756)
- PIK3C2A (phosphatidylinositol-4-phosphate 3-kinase catalytic subunit type 2 alpha)
- SEC61G (SEC61 translocon subunit gamma)
- RTN4 (reticulon 4)
- RALA (RAS like proto-oncogene A)

Gene list: Belumosudil (mesylate)_H4
Belumosudil (mesylate) perturbation in H4 cell line (Tahoe Therapeutics)
